Gene list: methylprednisolone 6741 rat GSE490 sample 3671
Species: Rattus norvegicus
Database: Enrichr library Drug Perturbations from GEO
Study: GSE490
Set type: genes differentially expressed after treatment with a drug or compound
Resource: http://www.ncbi.nlm.nih.gov/geo/

Up-regulated or higher (175):
Acadm, Acta1, Actc1, Actn2, Alas1, Aldoa, Ankrd1, Atp1a2, Atp1b1, Atp2a1, Atp2a2, Atp5po, B2m, Bhlhe41, Bin1, C4b, Ca3, Cap2, Capn2, Casq2, Ccng1, Cd36, Cdkn1a, Chad, Ckm,
Ckmt2, Cox5a, Cox5b, Cox6a2, Cpt2, Cryab, Csrp3, Cst3, Ctsd, Ctss, Dbi, Dbp, Dcaf6, Decr1, Des, Ech1, Eif4a2, Eno3, Etfa, Fabp3, Fmod, Fth1, Gapdh, Glul, Gnas,
Got1, Got2, Gpx3, Gpx4, Grb14, Gsto1, H19, Hadhb, Hgs, Hibadh, Hp, Hspa1a, Hspe1, Hsph1, Idh2, Igbp1, Igfbp6, Il15, Irf7, Itgb1, Klf9, Klhdc3, Klhl41, Kti12, Lamp1,
Lims1, RT1-T24-4, Lox, Lyz2, Map1lc3a, Mdh1, Mdh2, Mgst3, mt-Co1, mt-Co3, Mt1a, Mt2, Mx2, Mybpc1, Myh1, Myh2, Myh4, Myh6, Myh7, Myl1, Myl11, Myl2, Myl3, Myoc, Myod1,
Ndrg2, Nme2, Nnt, Nol3, Npepps, Nr1d2, Nr4a1, Nucleolin, Oat, Pabpc4, Pcyt2, Pdha1, Pdlim3, Per2, Pkm, Pla2g2a, Plpp1, Pmepa1, Ppp1cb, Ppp1cc, Ppp1r1a, Psap, Psmb1, Psmc5, Rab11fip3,
Rab12, Rack1, RGD1562409, Rpl10, Rpl15, Rpl17, Rpl17-ps1, Rpl18a, Rpl31, Rpl36, Rpl37, Rpl6, Rpl7a, Rplp0, Rplp2, Rps10, Rps14, Rps15a, Rps16, Rps2, Rps21, Rps23, Rps3, Rps3a, Rps4x,
Rps8, Rps9, Rrad, RT1-CE12, RT1-CE16, RT1-Cl, RT1-A, Selenop, Slc25a30, Slc25a4, Slc28a2, Svil, Tcap, Thbs4, Tnnc2, Tnni1, Tnni2, Tnxb, Uba52, Uqcr11, Uqcrfs1, Vcp, Xdh, Ybx3, Ywhah

Down-regulated or lower (424):
Eno1, Napa, Cd74, F2r, Nrbp1, OLR1696, Tomm6, Atp1b3, Ctsl, Hmgb1-ps33, Actg1, Rab10, Nedd8, Ptma, LOC687048, Bnip3l, Oaz1, Pfkm, Ssr3, Tspan8, Zfp36l1, Ndufc2, Lgals1, Grb10, Gstm2,
Suclg1, Myf6, Tmem255b, Ndufb11, Phka1, Timm23, Ptn, Hsp90ab1, Tmt1b, Gpd2, Psme1, Tmsb4x, Drd3, Ctsb, Pomp, Lta4h, Cd81, Hnrnpk, Cbfb, Dynlrb1, Tecr, Padi2, Cxxc5, Ubc, Tnnt3,
LOC100363434, Bclaf1, Atp5pf, Rpl22, Rpl27a, Atp5mc1, Ube2b, Pnrc1, Acat1, Gstp1, Adk, Eif4e, Uqcrc2, Anxa6, Snf8, Stmp1, Capza2, Pmpcb, Btg2, Hikeshi, Zfand6, Rps18, Pebp1, Ndufb8, RT1-DOa,
Hsf1, Cyc1, Cacna1s, Dnaja1, Neu2, Gdi2, Nbl1, Pgk1, Slc2a4, Gpd1, Grhpr, Ywhag, Clu, Cops7a, Gnai2, Tma7, Rara, Hspb1, Cyb5r1, Nutf2, Prdx2, Ndufc1, Cd48, Slc25a3, Pcna,
Ndufb3, Auh, Cav1, Igf2, Flot2, Aldh1a7, Zfp106, Raf1, Pnrc2, Ldha, Lum, Ndufs1, Rps27l, Ywhab, Arf1, Emp1, Myl12a, Ngfr, Txnip, Col1a2, Postn, Hbb-b1, Coxfa4, Hmgb2l2, Tmsb10,
Echs1, Ppp6c, HBA1, Crip2, Blmh, Ldhb, Tspan3, Cox8a, Ppia, Sirt2, LOC499355, Ucp3, mt-Nd5, Dnpep, Chrnb1, Fos, Cpe, Psmb6, Tuba1c, Hras, Pxmp2, Rpl18, Phkg1, Ppp3ca, Ndufa3,
LOC257642, Dlat, Sod1, Tomm20, Mylk2, Nphp1, Ptp4a2, Aqp1, Ahnak, Anxa5, Ptov1, H1f0, Hspa8, Pttg1ip, Rab5b, Slc41a3, Col3a1, Ywhae, Kcnc4, Syngr2, Gpx1, Cited2, Tpm2, Rab6a, Tuba1b,
Tmem59, Psmb4, Pgm1, Fabp6, Cd63, Hspa9, Ubb, Ddx3x, Asb2, Sparc, Gng5, Ndufb2, Cox7b, P4ha1, Prdx3, Jph2, Rps24l7, Ppa2, LOC100361879, Serpinh1, Ppp1ca, Eloc, Park7, Ppp2r1a, Akr1a1,
Anxa1, Paip1, Paics, Sdcbp, Cox6a1, Calm3, LOC100362049, Ubqln1, Calm2, Ap2m1, Rpl9, Micos13, Rxrg, Eif4g2, Rab28, Tmem126b, Vim, Fbp2, Dad1, Rabac1, Col5a1, Hnrnpu, Ppp3r1, Atp6v1d, Selenow,
Dlk1, Atp5mc2, Nap1l4, Nenf, Fis1, Ampd1, Becn1, Cdc42, Sod2, Olr1469, Snrpn, Tmod1, Nexn, Mapkapk2, Rps11, Rpl23a-ps20, C7h22orf23, Ndufs5, Spry1, Nek7, Kctd15, Sdha, Vps29, Gipc1, Sdhaf2,
Mmp14, Rap1b, Rps15, Nsfl1c, Crp, Scn1b, Pitpna, Rpl39, Nucb1, Mpst, Txn2, Fn1, Cox6b1, Atp1b2, Pdk4, Tcp11l2, Col5a2, Snrpel1, Rpsa, Vdac1, Agtpbp1, Pvalb, Bud31, Anapc5, Tubb4b,
Fhip2b, Rbbp7, Myl12b, Slc25a11, Gabarapl2, Chrna1, Prnp, Aph1a, Mpc1, Rpl24, Ctsh, Capn1, Stat5b, mt-Cytb, Cox7a2, Psmb5, mt-Nd2, Bcat2, Snrpb, Dnaja4, Colq, Csde1, Myl6b, Vezf1, Rhoc,
Kcnj11, ZH16, Tcta, Fkbp1a, Gsta1, Pcolce, Fh, Ndufa9, Calm1, Cox4i2, Prdx6, Aldh6a1, Cav3, Pdia6, Acsl6, Mybph, Polr2f, Atp5f1d, Akr1b1, Zftraf1, Aldh2, Hspb6, Cd59b, Mllt3, Fxyd1,
Ddr1, Gabarap, mt-Nd4, Mapk6, Lep, Hsd11b1, Mgp, Zranb2, Dtd1, Nat2, Alpl, Ldb3, Calu, Atp6v1f, Hspd1, Me1, Rps12, Prkar1a, Calr, Eif2b2, Lamc1, Tubb5, Cs, Ctbp1, Srsf11,
Cd1d1, Atp6ap1, Myl4, Pigl, Rpl27, mt-Atp6, mt-Nd1, Tmbim6, Ndufb4, Ubxn1, Nudt4, Adcy2, Arf4, Rpl19, Cuta, Anxa2, Rpl19l4, Asph, Atp5pd, Hnrnpa3, Snrnp70, Churc1, H2az1, Dhrs7c, Pea15,
RT1-Da, Elob, Aldh1a1, Prkaca, Tuba4a, Rpl13a, Cstb, Gtf2a2, Rpl3l, Slc37a4, Idh3g, Tuba1a, Serpine2, Sparcl1, Ndufb6, Zfp580, Col15a1, Ndufb9, Hbbl1, Rab11b, Pkia, Rps6, Cacng1, Cacna2d1, Cycs,
Clta, Pdlim1, Ak1, Atp5f1c, Tpt1, Atp5pb, Ftl1, Mybpc2, Pin1, mt-Co2, Ndufab1, Nfyc, Grina, Eef1g, Gamt, Trap1, Eif3d, Tnks2, Sqstm1, Egr1, Dapk2, Mrfap1, Rps29, Jun
